Organism: Mus musculus
Source: Enrichr library HDSigDB Mouse 2021
Set type: gene signatures collected for Huntington's disease research
Resource: https://www.hdinhd.org/

Genes (545):
Cald1, Nr1d1, Runx2, Agap1, Mrgprf, Hnf4g, Cdh18, Capn15, Zbtb20, Aqp3, Hoxa2, Ebf1, Atf7ip2, Susd6, Osbpl8, Fads3, Susd1, Cadm1, Dlk2, Rapgef3, Rfx1, Mia2, Slc7a8, Efr3b, Adgra2,
Mme, Ahnak, Slc3a2, Tead4, Lpar3, Vwa3b, Cst6, Ankrd2, Fjx1, Nifk, Pipox, Lefty1, Ltf, Tnfaip6, Pcolce, Lrp2, Cybrd1, Npw, Ghrl, Nfkb2, Plxnd1, Adarb1, Gjb3, Morn3, Sp100,
Tek, Plaa, Baiap2, Alox5ap, Osmr, Rftn1, Col12a1, Rbm20, Tafa2, Iqsec2, Acsf3, Ctrl, Noct, Ankrd33b, Slc22a2, Tenm2, Mbnl2, Cdip1, Dnajc21, Tmem201, Stambpl1, Lad1, Pcdha4b, Gc, Ifitm1,
Sox3, Nedd9, Rerg, Maged2, Krt81, Il6, Anxa6, Emilin2, Rangap1, Erlin2, Calcr, Stpg1, Cd248, Anxa3, Lyn, Rcn3, Map2, Diaph3, Wnt11, Nol4, Pdlim5, Lyrm4, Dact1, Tagln2, Lrrfip2,
Stac, Tdrd1, Ubap2l, Akr1b7, Calhm6, Gng11, Zswim8, Kifc3, Cux2, Hand1, Tns2, Slco4a1, Nqo2, Sec22b, Irx5, Grina, Bcl2, Fbln5, Vsx2, Parp8, Pigh, Osgin1, Fam43a, S100z, S100a6,
Ccdc47, Mtarc1, Rnf19b, Cspg5, Ccn4, Gpr6, Eif4e2, Ptgr1, Dusp7, Cpne8, Vps37a, Bst1, Dio2, Slmap, Runx1t1, Pdzk1ip1, Jdp2, Rac2, Nceh1, Myof, Lrp10, Mat2a, Cited1, Arrdc4, Samd7,
Nfib, Ptpn14, Lrrfip1, Slc30a10, Timp4, Ehbp1l1, Heatr5a, Kcnc3, Rab11fip1, Col9a3, Eea1, Bzw1, Igf2, Sdc2, Pdlim2, Pdp1, Mir100hg, Kmt5a, Tpcn2, Fbxo4, Pmp22, Nrcam, Ebf3, Septin5, Cuedc1,
Wnt3a, Serpine2, Snord33, Nuak1, Frmd4a, Dio3, Uba52, Hapln1, Rad51c, Rab20, Ly6e, Runx1, Gns, Kcnq2, Cav1, Miga1, Pgs1, Tnfrsf11b, Slc17a5, Lrfn5, Bbs5, Fmod, Gdnf, Ankrd54, Errfi1,
Cab39l, Tnnt2, Pkib, Rap1a, Arhgap23, Plk2, Nebl, Slc7a5, Pcdh9, Edn1, Tnrc18, Limch1, Nid2, Dlx2, Ttll11, Gp1bb, Kcnv1, C2cd4a, Plp2, Ifrd1, Cd8a, Smox, Socs1, Fut4, Mrpl30,
Prrg4, Flnc, Prkcq, Stom, Commd2, Adam19, Tnnc1, Zeb1, Ggt7, Mbnl1, Tjp2, Grhl3, Lix1l, Tnfrsf8, Sp140, Pros1, Ifitm2, Ttc39c, Cxcl14, Il6st, Fam241a, Alx1, Selenoi, Bsnd, Dtx4,
Psat1, Slc22a4, Yif1b, Sst, Fam89a, Hspb2, Guca1b, Gdpd5, Crhbp, Foxg1, Adrb2, Rela, Csf1, Nfix, Wdr25, Cav2, Stk11ip, Pdcd1lg2, Antxr2, Iffo2, Shisal2a, Tpm1, Cd69, Pcdh19, Emc1,
Adamts17, Fabp5, Gata3, Nanos1, Rai1, Tbx3, Nt5c2, H2ac22, Fam168b, Sh3pxd2a, Dnm3, Pet117, Nop16, Ankle1, Nppc, Plaur, Tnik, Gemin6, Bri3bp, Tnfrsf10b, Nr5a2, Sox15, Cdh11, Rit2, Srgap2,
Mael, Itga1, Myh2, S100a3, Ctbp1, Gpatch4, Cd151, Emg1, Pvt1, Fezf1, Nqo1, Rarb, Parpbp, Pde4d, Nrk, Cdh15, Plrg1, Emp3, Katna1, Gcnt4, Shox2, Sgo1, Ptx3, Timp3, Ano10,
Apba1, Klkb1, Atp1b1, Sema7a, Vma21, Pdhb, Josd1, H2ac4, Trpm4, Rasa4, Tlcd3a, Nek6, Fcho2, Idh3b, Celf4, Plk3, Tmem234, Rubcnl, Dusp26, Gpr39, Ctsc, Cox7a1, Rasip1, Bag2, Sbspon,
Rer1, Tdrd7, Kank1, Naaladl1, Vim, Lysmd4, Ntng1, Meis1, Myl10, Tuba4a, Aak1, Cmtm7, Vwce, Snx30, C2cd4b, Foxo4, St3gal1, Rhoc, Tmem91, Dab2, Hcst, Lgals1, Mpdu1, Asxl1, Mgat4c,
Alkal2, Ezr, Ccnd1, Magi1, C2cd3, Hbegf, Cept1, Ppp3r1, Lipi, Agbl4, Tex14, Krt83, Gemin5, Msmp, Ndel1, Apela, Thg1l, Cdx2, Pcsk9, Axl, Pcbp4, Rab34, Hoxa5, Dner, Epas1,
Prdm13, Glul, Sod2, Zmym5, Ddr2, Pdgfra, Cat, Slc35a3, Memo1, S100a4, Cyp1b1, Sfxn5, Rps6ka2, Map1lc3a, Mylk2, Prr3, Tnfaip2, Myadm, Rab17, Anxa2, Marchf11, Lpl, Nabp1, Ccnd2, Rfc3,
Hk1, Me1, Cd34, Nrp1, Rcl1, Jaml, Cnot12, Ttll7, Mecp2, Egln3, Otulinl, Bcar1, Tmed5, Wls, Ankrd39, Colgalt1, Pgam2, Afap1l2, Col8a1, Tex30, Myocd, Dtna, Wnt2b, Casq1, Chic2,
Dhrs4, Cdc42ep1, Igfbp6, Mecom, Shb, Rfk, Rabgap1l, Gprc5a, Fgfr3, Pde4dip, Slc7a7, Nr2f2, Aebp1, Tox2, Twist1, Rasl11a, Krt86, Kcne1, Cdk8, Lrrtm1, Proser2, Akap5, Snx12, Ggact, Tm4sf1,
Ccdc192, Dennd3, Vsnl1, Zeb2, Padi2, Col18a1, Epb41l3, Wwtr1, Slc39a8, Ext1, Stmn4, Tln1, Rhoj, Lefty2, Shisa9, Cpeb4, Dnajc3, Tnni2, Msantd3, Mllt10, Olfm1, Tent5a, Kcne3, Enc1, Polr1e,
Ivd, Nfkbib, Dact2, Lhx4, Gjc1, Camk2d, Mrpl2, Pdgfa, Padi1, Cd70, Dbx1, Tmem229a, Zcchc7, Mob3c, Fgf2, Pde6g, Ntsr2, Rbm3, Ogdh, Nphp1, Calhm4, Gadd45a, Fkbp11, Mrpl46, Elob,
Rps6ka4, Ccdc126, Ppp1r17, Vwa8, Kctd12, Mamdc2, Hpdl, Nutm1, Abcf2, Adamts1, Sult1a1, Edn2, Rgs5, Lama3, B2m, Pkp2, Foxn2, Smg1, Serinc5, Emx2

Set: Down-regulated Genes In ESC Vs iPSCs GSE85347
Study: GSE85347
